Organism: Homo sapiens
Source: Enrichr library HDSigDB Human 2021
Set type: gene signatures collected for Huntington's disease research
Resource: https://www.hdinhd.org/

Genes (84):
- ABHD10 (abhydrolase domain containing 10, depalmitoylase)
- ACVRL1 (activin A receptor like type 1)
- ADAMTS3 (ADAM metallopeptidase with thrombospondin type 1 motif 3)
- ADGRL4 (adhesion G protein-coupled receptor L4)
- ADHFE1 (alcohol dehydrogenase iron containing 1)
- ALAD (aminolevulinate dehydratase)
- ALDH7A1 (aldehyde dehydrogenase 7 family member A1)
- BOD1 (biorientation of chromosomes in cell division 1)
- BOD1L2 (biorientation of chromosomes in cell division 1 like 2)
- CA12 (carbonic anhydrase 12)
- CBX7 (chromobox 7)
- CCDC141 (coiled-coil domain containing 141)
- CCL18 (C-C motif chemokine ligand 18)
- CCL19 (C-C motif chemokine ligand 19)
- CCL27 (C-C motif chemokine ligand 27)
- CCL28 (C-C motif chemokine ligand 28)
- CCL3 (C-C motif chemokine ligand 3)
- CCL3L1 (C-C motif chemokine ligand 3 like 1)
- CCL3L3 (C-C motif chemokine ligand 3 like 3)
- CDHR1 (cadherin related family member 1)
- CFAP54 (cilia and flagella associated protein 54)
- CLMP (CXADR like cell adhesion molecule)
- CRYAB (crystallin alpha B)
- CRYBG3 (crystallin beta-gamma domain containing 3)
- CYB5R4 (cytochrome b5 reductase 4)
- DCTN3 (dynactin subunit 3)
- DOCK6 (dedicator of cytokinesis 6)
- DZIP1 (DAZ interacting zinc finger protein 1)
- EMP2 (epithelial membrane protein 2)
- EPM2A (EPM2A glucan phosphatase, laforin)
- EPM2AIP1 (EPM2A interacting protein 1)
- FHIT (fragile histidine triad diadenosine triphosphatase)
- FN1 (fibronectin 1)
- HDHD3 (haloacid dehalogenase like hydrolase domain containing 3)
- HHIPL1 (HHIP like 1)
- HJURP (Holliday junction recognition protein)
- HMBS (hydroxymethylbilane synthase)
- HMGCS2 (3-hydroxy-3-methylglutaryl-CoA synthase 2)
- HSD17B7 (hydroxysteroid 17-beta dehydrogenase 7)
- HSPA8 (heat shock protein family A (Hsp70) member 8)
- IL36R (interleukin 36 receptor)
- IMPG1 (interphotoreceptor matrix proteoglycan 1)
- INA (internexin neuronal intermediate filament protein alpha)
- INVS (inversin)
- JPT2 (Jupiter microtubule associated homolog 2)
- LPAR6 (lysophosphatidic acid receptor 6)
- LY6E (lymphocyte antigen 6 family member E)
- MID1 (midline 1)
- MLH1 (mutL homolog 1)
- MZT1 (mitotic spindle organizing protein 1)
- NETO2 (neuropilin and tolloid like 2)
- NNT (nicotinamide nucleotide transhydrogenase)
- NPL (N-acetylneuraminate pyruvate lyase)
- NUP35 (nucleoporin 35)
- OCIAD2 (OCIA domain containing 2)
- PPFIBP1 (PPFIB scaffold protein 1)
- PTTG1 (PTTG1 regulator of sister chromatid separation, securin)
- PTTG2 (pituitary tumor-transforming 2)
- PTTG3P (pituitary tumor-transforming 3, pseudogene)
- RBP1 (retinol binding protein 1)
- RPP25L (ribonuclease P/MRP subunit p25 like)
- SIGMAR1 (sigma receptor chaperone 1)
- SLC7A11 (solute carrier family 7 member 11)
- SPINK8 (serine peptidase inhibitor Kazal type 8 (putative))
- SRGN (serglycin)
- ST3GAL1 (ST3 beta-galactoside alpha-2,3-sialyltransferase 1)
- STXBP4 (syntaxin binding protein 4)
- TLR1 (toll like receptor 1)
- TMED4 (transmembrane p24 trafficking protein 4)
- TMEM203 (transmembrane protein 203)
- TMEM267 (transmembrane protein 267)
- TMEM44 (transmembrane protein 44)
- TMEM74 (transmembrane protein 74)
- TNS1 (tensin 1)
- TPBG (trophoblast glycoprotein)
- UCP2 (uncoupling protein 2)
- UGCG (UDP-glucose ceramide glucosyltransferase)
- ZNF107 (zinc finger protein 107)
- ZNF208 (zinc finger protein 208)
- ZNF493 (zinc finger protein 493)
- ZNF600 (zinc finger protein 600)
- ZNF729 (zinc finger protein 729)
- ZNF91 (zinc finger protein 91)
- ZNF99 (zinc finger protein 99)

Gene set: Genes Down-Regulated In Expression In Striatum Of 90 D HdhQ111 HD Mice With mGluR5 Null Background GSE50379
Study: GSE50379
